Gene list: MAFF
Species: Homo sapiens
Database: Harmonizome dataset CM4AI KOLF21J CRISPRi Gene Perturbation Atlas
Description: v-maf avian musculoaponeurotic fibrosarcoma oncogene homolog F. The protein encoded by this gene is a basic leucine zipper (bZIP) transcription factor that lacks a transactivation domain. It is known to bind the US-2 DNA element in the promoter of the oxytocin receptor (OTR) gene and most likely heterodimerizes with other leucine zipper-containing proteins to enhance expression of the OTR gene during term pregnancy. The encoded protein can also form homodimers, and since it lacks a transactivation domain, the homodimer may act as a repressor of transcription. This gene may also be involved in the cellular stress response. Multiple transcript variants encoding two different isoforms have been found for this gene. [provided by RefSeq, Jun 2009] (NCBI Entrez Gene Database, 23764)
Set type: gene perturbation
Association: gene-gene perturbation associations by differential expression of gene A following perturbation of gene B
Measurement: gene expression by RNA-seq

Increased expression (248):
KLRC1, BTLA, DGAT2L6, NCF1, SIRPB1, PACS2, SGPP2, WT1, GJB4, PLCH2, TUBB8, SCNN1G, EPPIN, CRB1, LILRA5, RASL10A, FAM167B, MS4A4E, SLC46A2, CABP4, TRIM15, TRIM10, MAGEA3, FGL2, ADRB2,
SFXN3, GYPB, NUGGC, PTK6, BMP3, ZAP70, CSNK2A3, MAS1, SPON2, RXRG, PRDM1, HES2, TIE1, OR6J1, NT5C, MISP, HCRTR2, SLC9C2, SPRR1B, PTGFR, TRPV5, TDRD9, SLC28A2, KCNE2, DLX4,
CWC15, SOWAHB, SGCA, CIMIP4, HTRA4, MLN, C1QTNF9B, MYEOV, KHDC1L, KCND3, CSAG2, HNF1A, LTB, WDR93, ACE2, RAG2, HAO1, FAM240A, PRRT1B, INSYN1, OR52P1, TEX13D, GARIN6, DUSP29, CLXN,
SMIM41, SELE, CES4A, ASIC4, GPR83, BLNK, ACOT1, ACTL10, PTTG2, LOC390937, CIMIP2B, SLC22A11, NRN1, HNF4A, SRL, SIX2, COL20A1, SLFN14, PCDHA8, UTS2, CNTFR, CCR3, ESR1, ZNF575, DMBX1,
OR2A12, MSX1, OR8D4, VSX2, IFIT2, CD274, POTEI, KRT15, NGB, TIGIT, NACA2, A3GALT2, PALMD, LRRC46, CD28, SCGB1A1, ACSM4, SERINC4, FITM1, AMER3, NUTM2A, NUTM2B, CLEC1A, EXOSC9, TBC1D26,
SHOX, LRRC43, PSG8, KCNK3, IGF2, PRM1, ERICH6B, GTF2A1L, PCDH19, CPA2, KCNN4, NUPR1, PCDHGA3, CNKSR1, C1orf185, GPR61, DLX3, TP63, OR56A3, OR56A4, EDN2, OR5AU1, MAMDC4, TRIM50, MOBP,
SMCO3, OR52N2, RRAD, GCNT3, STOML3, PADI4, GREM1, SSX3, ST18, IL17B, OR14A2, ITGAM, DHRS9, NR2F2, RASGRF1, RBP4, FXYD3, MNX1, GPD1, ASCL5, PDK4, ZPBP, SRD5A2, GRAP2, SFTA2,
CHAT, KCNH3, FGF10, RNF224, PATE2, EVI5L, KDM1B, FUT6, NDEL1, THBS4, DLL3, ADAMTS4, ERLIN1, RAB4A, RLN1, PURB, CEND1, IGF2BP3, CEP83, UNC45A, NOL10, SLC14A1, SPINT3, KRTAP5-11, MRPL36,
CFAP206, BAHD1, TAS2R30, DNAJC15, ARHGAP28, SCAF1, PRPH2, MUC1, TUBGCP4, TPMT, TIMM44, STON2, SEMA3C, SLC39A1, SLC36A2, LIF, EBP, CDC25C, CIAO2B, COQ2, SLC16A3, RPP38, MCRIP2, GALNT4, TBCCD1,
UTP14A, PLPP6, H3-3B, PDGFA, SGSM1, DCAF16, NCAN, APBB3, C1orf56, FBP2, GLT8D1, HSPA8, FRAT1, CLEC11A, COMT, RECQL4, PPFIA2, NT5M, SPAG7, KIAA0319L, PLEKHH2, RRP7A, GTF3A

Decreased expression (95):
HPDL, PACSIN1, MON1A, NR1I2, NETO1, SPARC, CD36, RHOXF1, TM6SF1, GNRH1, NETO2, EFHB, COL4A3, TNNI3, HDAC4, NUTM1, PTGR3, CCPG1, HSPA13, FKBP5, FASN, RO60, DCLK3, CPLX4, KLLN,
ATP13A4, GPRC6A, KCNMB1, GJA9, CSMD3, GSTM2, CNTD1, PDYN, AGTR1, COLEC11, SLC10A4, LRRIQ3, WNT9B, LEF1, CD8A, KCNK7, LOC124904542, CAMK2B, MEI1, RHOV, RSPH10B, CMKLR1, LANCL3, HARBI1, NPR2,
OTUD1, MINDY3, SDHD, NEK7, STX10, ARID2, TRIM68, USP24, BICRAL, STMN3, WDR12, SEC61A1, ZDHHC19, RC3H1, PGM2L1, SYNC, BORCS6, PFDN6, OST4, ANKRD18B, SPAG1, GALK1, SNAP91, PSORS1C2, PRR19,
DCLK1, SSU72, SRPK2, EID1, CXCL6, HNRNPR, RAMP3, RHCE, ZNF671, RAB11FIP3, DCAF1, KRT8, SLMAP, TMEM39A, MYO5A, INPP1, SRRD, PPP1R3E, TTF2, UBOX5
